PHOX2B
Homo sapiens, CM4AI KOLF21J CRISPRi Gene Perturbation Atlas, Harmonizome

Up-regulated genes (266):
ABCG8, ACER1, ACSM5, ADAM20, ADGRV1, ADRA2A, AGAP2, ALDH8A1, AMN, AMPD1, ANGEL2, ANXA10, ANXA9, ARF5, ARHGAP18, ARHGEF11, ARPP19, ATRX, AVL9, AVPR1B, BCL2A1, BLTP1, BPIFC, BRICD5, C1QL2,
C2orf78, C4BPB, C9orf40, CACNA1S, CAPN8, CCNB2, CCR4, CD1C, CD200R1, CD52, CDR2, CEACAM20, CEP192, CERS3, CERS6, CH25H, CHRNG, CHST6, CLCN1, CLDN18, CLDN9, CLEC4D, CLK4, CNTFR, COL10A1,
CPHXL, CREB3L3, CRPPA, CSF2, CSNK1E, CSNK2A2IP, CTRC, CYB561D2, CYP21A2, DAD1, DDAH2, DDC, DEFB108B, DHCR24, DLK2, DNAAF19, DUSP29, DYRK1A, EDN3, EFHB, EGR1, EIF3F, ERAP2, ERICH3, F7,
FAM124A, FAM163A, FBXL22, FFAR1, FGL1, FRRS1L, FUT3, FXYD2, FYB1, GABRA6, GEMIN6, GFRAL, GLRX, GLT1D1, GOLT1B, GP1BB, GPR4, GUCY1A1, H1-8, H2AC12, H2BC1, H2BC12, H3-5, H4C14, HAL,
HBA2, HCRTR1, HHIPL2, HLA-DRB5, HOPX, HRH4, HSF5, HSP90B1, HYKK, IBSP, IER3, IER3IP1, IFT57, IFT88, IGIP, IL18RAP, INPP5K, IP6K3, IRGM, IRX4, ISM2, ITGBL1, KCNRG, KLK7, KRT23,
KY, LCN15, LEPR, LHCGR, LHFPL7, LILRA6, LIPC, LIX1, LOC124903372, LOXL4, LRRC72, LRRK2, LY6G6C, MAD1L1, MEI1, MINDY4B, MNX1, MT1A, MYCN, MYL5, MYLK, MYO7B, NANOS3, NCKAP5, NEMP1,
NKX2-5, NLRP8, NOBOX, NOTCH2NLB, NPBWR2, NPC1L1, NPIPB9, NTNG1, NUTM2F, OAZ2, OCSTAMP, OPA1, OR10AG1, OR2A42, OR3A3, OR56A4, OR5P3, OR8J1, OVOL3, P2RY8, PASK, PCDHA2, PCDHB8, PCDHGA4, PCDHGA9,
PDC, PDIA2, PDILT, PDPN, PEAR1, PGR, PIGZ, PIPOX, PLGLB2, PNLIP, POLR3E, PPP1R3C, PRDM1, PRDM11, PRDM7, PREPL, PRG2, PRRT1B, PRRX1, RAB3IL1, RASGRF1, RBM23, RNF224, RPE65, RPN2,
SBSN, SEPTIN8, SERTM2, SH2D1B, SHISA3, SHTN1, SIGMAR1, SLA2, SLC22A11, SLC2A7, SLC30A2, SLC36A3, SLC52A1, SLC5A4, SLC6A13, SLC6A7, SLC7A14, SLCO2A1, SLCO3A1, SMPDL3B, SPATA24, SPDYC, SPEM1, SPINK5, SPINK9,
SPINT3, SPMIP11, SRGAP2C, SSR3, STEAP4, STMND1, STRADA, STRN, SYT15, TAF9B, TBX10, TDRD9, TENT5B, TEX26, THADA, TLE4, TMED3, TP63, TRIM15, TRIM67, TRIM7, TTC24, TTLL8, UBE2U, UBQLNL,
UBXN10, USP10, UTS2R, VAV1, VN1R2, VSIG1, VSX2, VWA3A, WFDC11, WNT7B, XCR1, ZAR1L, ZC3H11C, ZNF540, ZP2, ZPR1
